Gene list: CPC019 A549 24H-BRD-K58288048-10.0
Species: Homo sapiens
Database: Enrichr library LINCS L1000 Chem Pert
Set type: genes differentially expressed after treatment with a drug or compound
Resource: https://clue.io/

Up-regulated or higher (82):
- PLXNA1 (plexin A1)
- NPY (neuropeptide Y)
- ATP6V0E1 (ATPase H+ transporting V0 subunit e1)
- ASAP3 (ArfGAP with SH3 domain, ankyrin repeat and PH domain 3)
- ERC2 (ELKS/RAB6-interacting/CAST family member 2)
- SRPK3 (SRSF protein kinase 3)
- DRD2 (dopamine receptor D2)
- DLEC1 (DLEC1 cilia and flagella associated protein)
- ARHGAP19 (Rho GTPase activating protein 19)
- ITGA4 (integrin subunit alpha 4)
- RNASEH2A (ribonuclease H2 subunit A)
- CAPRIN1 (cell cycle associated protein 1)
- APEH (acylaminoacyl-peptide hydrolase)
- COX7A2 (cytochrome c oxidase subunit 7A2)
- SERPINB3 (serpin family B member 3)
- CEP76 (centrosomal protein 76)
- RFX1 (regulatory factor X1)
- PTPRC (protein tyrosine phosphatase receptor type C)
- NR3C1 (nuclear receptor subfamily 3 group C member 1)
- PTMA (prothymosin alpha)
- HSD17B11 (hydroxysteroid 17-beta dehydrogenase 11)
- SLC38A6 (solute carrier family 38 member 6)
- CPNE6 (copine 6)
- XK (X-linked Kx blood group antigen, Kell and VPS13A binding protein)
- ARHGAP22 (Rho GTPase activating protein 22)
- SIKE1 (suppressor of IKBKE 1)
- CRBN (cereblon)
- KIF1C (kinesin family member 1C)
- ETAA1 (ETAA1 activator of ATR kinase)
- FRMPD1 (FERM and PDZ domain containing 1)
- ALOX5AP (arachidonate 5-lipoxygenase activating protein)
- HUS1 (HUS1 checkpoint clamp component)
- EPHA3 (EPH receptor A3)
- SLC5A6 (solute carrier family 5 member 6)
- C6orf47 (chromosome 6 open reading frame 47)
- SLC30A10 (solute carrier family 30 member 10)
- AGL (amylo-alpha-1,6-glucosidase and 4-alpha-glucanotransferase)
- NFKBIA (NFKB inhibitor alpha)
- PRDM2 (PR/SET domain 2)
- TANK (TRAF family member associated NFKB activator)
- KBTBD11 (kelch repeat and BTB domain containing 11)
- CACYBP (calcyclin binding protein)
- NPM1 (nucleophosmin 1)
- CDC42EP4 (CDC42 effector protein 4)
- APLNR (apelin receptor)
- ADCY2 (adenylate cyclase 2)
- DSG2 (desmoglein 2)
- RFPL2 (ret finger protein like 2)
- EDA2R (ectodysplasin A2 receptor)
- PLSCR2 (phospholipid scramblase 2)
- EPN2 (epsin 2)
- ASMT (acetylserotonin O-methyltransferase)
- IL27RA (interleukin 27 receptor subunit alpha)
- CEP85 (centrosomal protein 85)
- ANXA2P2 (annexin A2 pseudogene 2)
- RPL18 (ribosomal protein L18)
- SPINK2 (serine peptidase inhibitor Kazal type 2)
- SSTR3 (somatostatin receptor 3)
- SLC3A2 (solute carrier family 3 member 2)
- CPD (carboxypeptidase D)
- COPS8 (COP9 signalosome subunit 8)
- CD7 (CD7 molecule)
- ATP9A (ATPase phospholipid transporting 9A)
- CCKAR (cholecystokinin A receptor)
- BAX (BCL2 associated X, apoptosis regulator)
- TATDN2 (TatD DNase domain containing 2)
- ASRGL1 (asparaginase and isoaspartyl peptidase 1)
- NRG1 (neuregulin 1)
- SLC22A1 (solute carrier family 22 member 1)
- FBXO24 (F-box protein 24)
- CCR9 (C-C motif chemokine receptor 9)
- ACTG1 (actin gamma 1)
- SOX11 (SRY-box transcription factor 11)
- CDC14B (cell division cycle 14B)
- CDC40 (cell division cycle 40)
- TBC1D1 (TBC1 domain family member 1)
- CREB1 (cAMP responsive element binding protein 1)
- FAM149B1 (family with sequence similarity 149 member B1)
- PLXNB2 (plexin B2)
- CDH3 (cadherin 3)
- RIMS2 (regulating synaptic membrane exocytosis 2)
- ODAD2 (outer dynein arm docking complex subunit 2)

Down-regulated or lower (22):
ADAM5, ADH7, ADRA1A, ANKRD36BP2, CALU, CD320, CDC45, CPOX, FERMT2, FGFR2, GUCY1A2, GYG2, HAX1, HBB, IL1B, NOX4, OXCT1, QTGAL, SMC3, STAT5B, TSPAN4, WASF3
